Gene set: CPC017 A549 6H-ic 261-10.0
Species: Homo sapiens
Database: Enrichr library LINCS L1000 Chem Pert
Set type: genes differentially expressed after treatment with a drug or compound
Resource: https://clue.io/

Up-regulated or higher (39):
AGL, AGO2, AOX1, AP1M2, AQP1, ARHGEF4, ARID1A, ATG9A, ATP2C1, ATXN10, BAHCC1, BIRC5, CASP1, CD84, CEP85, CFAP68, CLDN7, COIL, CREB3L1, CSH1, DCAF6, DDB1, EHMT1, EMC7, EPB41L3,
EPHA3, F11R, FOSL1, GTF2H2B, HDGFL3, HGD, HOMER2, ICAM1, PHKB, RAP1GAP, SH3BP5, SYK, TERF2IP, TNFRSF25

Down-regulated or lower (45):
- FASTKD1 (FASTK mitochondrial RNA regulator 1)
- AKT3 (AKT serine/threonine kinase 3)
- RPA1 (replication protein A1)
- CALY (calcyon neuron specific vesicular protein)
- SERPINA6 (serpin family A member 6)
- RNMT (RNA guanine-7 methyltransferase)
- DPF2 (double PHD fingers 2)
- OPCML (opioid binding protein/cell adhesion molecule like)
- RREB1 (ras responsive element binding protein 1)
- GYS1 (glycogen synthase 1)
- NRIP3 (nuclear receptor interacting protein 3)
- NPEPL1 (aminopeptidase like 1)
- ANGEL2 (angel homolog 2)
- AOAH (acyloxyacyl hydrolase)
- PTK2B (protein tyrosine kinase 2 beta)
- G3BP2 (G3BP stress granule assembly factor 2)
- APRT (adenine phosphoribosyltransferase)
- ANKRD36BP2 (ankyrin repeat domain 36B pseudogene 2)
- OR7A5 (olfactory receptor family 7 subfamily A member 5)
- C6orf62 (chromosome 6 open reading frame 62)
- SOX11 (SRY-box transcription factor 11)
- PKLR (pyruvate kinase L/R)
- TALDO1 (transaldolase 1)
- GTF2E2 (general transcription factor IIE subunit 2)
- RPL18 (ribosomal protein L18)
- BBLN (bublin coiled coil protein)
- APOOL (apolipoprotein O like)
- ARIH1 (ariadne RBR E3 ubiquitin protein ligase 1)
- TANC2 (tetratricopeptide repeat, ankyrin repeat and coiled-coil containing 2)
- AMOT (angiomotin)
- ACOX1 (acyl-CoA oxidase 1)
- ADAMTS7 (ADAM metallopeptidase with thrombospondin type 1 motif 7)
- CHRNA2 (cholinergic receptor nicotinic alpha 2 subunit)
- IGF2R (insulin like growth factor 2 receptor)
- CCNF (cyclin F)
- TIMELESS (timeless circadian regulator)
- CALU (calumenin)
- HLA-DQB1 (major histocompatibility complex, class II, DQ beta 1)
- NPHS1 (NPHS1 adhesion molecule, nephrin)
- REEP4 (receptor accessory protein 4)
- PLSCR1 (phospholipid scramblase 1)
- DRD1 (dopamine receptor D1)
- CD4 (CD4 molecule)
- OGFRL1 (opioid growth factor receptor like 1)
- PROS1 (protein S)
